# Diammonium Glycyrrhizinate_SW1417

Organism: Homo sapiens
Source: Harmonizome dataset Tahoe Therapeutics Tahoe 100M Perturbation Atlas
Set type: drug perturbation
Association: gene-drug perturbation associations by differential expression of gene following drug perturbation
Measurement: gene expression by RNA-seq

Diammonium Glycyrrhizinate perturbation in SW1417 cell line (Tahoe Therapeutics)

Increased expression (100):
FTL, RPL23, ABTB2, RPS3, RPS12, VCL, PTPRN2, INTS6, NCEH1, RACK1, ZSWIM6, EPCAM, RPL26, RPL12, RPL37A, IFRD1, HSP90AB1, RPL11, RPS17, ARL6IP1, AHNAK, PPP1R15A, RPL31, SHB, CEMIP2,
RPL30, TMSB10, HSPA8, RPS4X, MYO1E, RPL13A, HSP90AA1, APLP2, LOC112694756, RPL3, RPL18, TNFRSF21, CSNK1A1, EEF2, HSPA5, DDX5, RALY, GNAS, RPS19, NABP1, RPL4, EXT1, SMAD3, HNRNPH1, ZNF217,
RPL36, ARIH1, RPL37, SOX9, SPTAN1, RPS15A, SAMD4A, RAB7A, TUFT1, TPI1, PIK3R3, FAM107B, SLC9A1, SLC25A5, RABGEF1, BZW2, NDRG1, HDLBP, RPL27, ATP1B1, EEF1D, EGR1, PTPRK, EGFR, CTBP2,
ZFP36L2, GOLGB1, CRIM1, PGK1, LDHA, PMM2, TJP1, SLC20A2, PCSK5, KLF5, DDX3X, B2M, ANXA2, TRIB1, FAT1, CALU, RPL7, SLC5A3, KLF6, BCL2L11, CEMIP, RPS27A, PDLIM5, GSTP1, COX6C

Decreased expression (100):
PABPC1 FTH1 CTNNB1 MACC1 GAPDH DCBLD2 B4GALT5 SDK1 XPO1 KMT2E ELF3 ZMYND8 PERP SNX9 GPRC5A BCL2L1 ZNRF3 RPS21 ITCH MAML2 SRPK2 CCNL1 ROCK2 IMMP2L RPLP2
SMARCC1 USP3 RPS6 PTPN12 ZNF292 RBM39 KDM7A ZFAND3 MED13L ADNP ZNF148 CTDSPL FAM3C MAP1LC3B PPDPF NPEPPS IPO7 YWHAZ JMJD1C UBE2H PLAUR DLG1 ESYT2 RTN4 MATR3
SBF2 SETD5 PDIA3 TMEM41B GOLGA4 ANKRD28 RICTOR TBL1XR1 THOC2 ADAM17 SEPTIN7 GPSM2 FOSL1 LUC7L3 KPNB1 PTBP3 CCND1 RBM25 BMPR2 LOC102724023 MAP4 OXR1 RPL28 LMTK2 SCAF11
RAB6A PATJ PTK2 LRBA YAP1 CDCP1 GARS1 KRT8 PCBP2 KMT2C ZNF207 TXNIP RHPN2 CBX3 FXR1 CUX1 ATP5F1B OSBPL10 DEK RNF149 RBM6 KTN1 RPL36A RREB1 CTNNA2
